# ZNF324

Organism: Homo sapiens
Source: CM4AI KOLF21J CRISPRi Gene Perturbation Atlas, Harmonizome

Up-regulated genes (233):
SPEGNB, ZNF503, RASL10A, RFPL2, ACYP2, RASA4, IL21R, EFNA5, RBM24, GP1BB, MOS, SLC28A3, COL16A1, NAA11, APOBR, DKK1, SCN7A, OTP, H1-8, ZSCAN4, ITPKA, SHC4, PLEK2, MEGF9, NXPE4,
FOXN4, WFDC8, BOLL, NTRK1, FHIP1B, HES3, STMN4, POTEF, GOLGA8N, AOC3, MMP12, SLC12A3, ATOH8, RFX5, ATP8A2, SDCBP2, ANGPTL8, ZSWIM5, SERPINB10, TWIST1, WDR93, USP12, ADGRB2, CEBPA, CCN3,
POLR1D, KIAA1755, KL, A3GALT2, JPT2, UBE2NL, C8orf48, DDTL, CIST1, RBM5, SCNN1G, LILRA6, GOLGA6A, BLOC1S6, ART4, RORC, CIDEA, OR10G7, LCT, CALML5, SHOX2, CLU, GTPBP6, STOML1, PTP4A1,
GDF11, TMEM132E, PCP4, CFAP57, PNLDC1, CIMAP1B, GYPB, ACP1, DEFB106B, GDNF, OR52H1, ARHGAP15, STKLD1, PAN2, KLF2, PDC, CD27, SRPK3, MMP28, ACKR2, RNF17, POF1B, IFITM10, LRRC73, CYS1,
NXNL1, ECM2, UROC1, MAGEA2B, ALAS2, DYNC1LI1, AMBP, CEACAM20, PIGC, RHAG, NELFCD, TEX35, BIN2, USP26, CCDC87, LYPD3, WT1, C2orf78, ZFYVE1, GFAP, ADAM20, GPR21, PRSS57, SKOR2, OPRL1,
NUP50, ARHGAP25, TMEM50B, ASIC3, TRPV5, TP63, TRIM9, ACTRT3, LOC124903372, IQUB, CDHR5, NPAS4, TAFAZZIN, TDO2, LRTM3, GJB1, CHMP5, PCDHGB7, VEPH1, LTB4R2, FXYD3, HUNK, ALDOB, IL11RA, MTFR1L,
CSRP3, RBP4, EEIG2, LRP6, TMEM191B, TUBA4B, BOD1, MAFB, MAP4K1, CYP2E1, MCOLN2, VEGFD, PGCKA1, UFC1, TBCD, BTNL2, GATA6, OSTF1, UQCR11, LIN37, H3C15, SERPINB9, CCDC27, CELF3, RMI2,
WNT4, OTOP3, BPIFA2, GPR68, OR2B6, ZMYM5, CSN2, SIX1, PSCA, INHA, ABLIM3, RNF148, OTOP2, FMO3, RYR2, TTLL2, ZP2, MOGAT3, CLIP4, NRROS, EDNRB, MISP, ENTPD8, PRR15L, LCN12,
CCR3, ITGB3, ANKRD53, DMXL2, CTXN2, PFKM, FGFBP2, BRINP3, ADRB1, CDCA7L, TLR6, ULK2, FAM240A, NUPR1, TEX13C, HLA-DMB, ZBTB39, TRAPPC10, COL2A1, CHRNA10, GPX4, GPR176, FGGY, SPMIP11, MCCD1,
MCOLN3, GSTT2B, BRDT, MAL2, SPMIP9, OCSTAMP, OAS1, PTK2B
